Organism: Homo sapiens
Source: Enrichr library RNAseq Automatic GEO Signatures Human
Set type: genes differentially expressed between conditions of a GEO RNA-seq study

Up-regulated or higher (250):
A2M, ABCA13, ABCA5, ABCB4, AC108938.5, AC243687.1, ACKR3, ADAMTS5, ADAMTS6, ADAMTS7, ADM2, AGT, AJUBA, AK4, AK4P1, ALDH1A1, ALDH1L2, ALDOC, AMBP, ANAPC16, ANGPTL4, ANKRD37, AP000769.1, APLN, APOB,
ARHGAP26, ARHGAP5, ARLN, ARRDC3, ASNS, ASS1, ATF3, ATF4, ATP13A3, BACH1, BEX4, BICDL2, BLVRB, BNIP3, BNIP3L, BTG1, CA12, CA9, CADM1, CBS, CCDC169-SOHLH2, CCL28, CCNB1IP1, CCNG1, CCNG2,
CCPG1, CDK15, CDK18, CEBPG, CH17-478G19.2, CH507-42P11.8, CHAC1, CLIP4, CLK1, CMKLR2, COL11A1, COX7A1, COX7A2L, CPE, CPQ, CREBRF, CRELD1, CT47A12, CTSK, CYP1B1, DAPK1, DARS1, DDIT3, DDIT4, DHRS3,
DOCK11, ECH1, EFNA3, EGLN1, EIF4EBP3, ENO2, EVI2A, F3, FABP3, FAM107B, FAM162A, FBXO25, FGA, FGF2, FHL2, GABARAPL1, GADD45A, GBE1, GLRB, GPR146, GPT2, GRIA3, GSAP, GSDME, GUCY1A2,
GYPC, HILPDA, HLA-A, HS6ST2, HSP90B1, HSPA13, HSPA2, HSPB2-C11orf52, IER3, IFRD1, IGF2, IGFBP3, IL20RB, IL6, INHBA, INSIG2, IRS2, JAM2, JAZF1, KCNE4, KCNT2, KCTD16, KDM1B, KDM3A, KIT,
KLF5, KRT7, LBH, LEP, LIF, LOXL4, LRP5, LRRC2, LRRC61, LURAP1L, LYRM9, LYZ, MAFF, MAGEA3, MAGEA4, MAMDC2, MAP1LC3A, MME, MT3, MTHFD2, MTRNR2L1, MTRNR2L12, MTRNR2L8, MXI1, NABP1,
NDRG1, NFIL3, NFKBIZ, NGF, NIM1K, NOG, NTN4, NUPR1, OPLAH, P4HA1, PAH, PAM, PCK2, PCMTD1, PDE1C, PDK1, PGK1, PGM1, PGRMC2, PHGDH, PLIN2, PLOD2, PNRC1, PPFIA4, PPP1R13L,
PPP1R3C, PRELP, PRKAG2, PRR5L, PSAT1, PSMD4P1, PTGIS, PTX3, QPCT, RAB20, RAB33A, RARRES2, RASSF2, RCAN1, RELN, RHOBTB3, RHOD, RMND1, RNASE4, RND3, RORA, RP11-61L23.2, RPS28P7, RSL24D1, SARS1,
SAT1, SDC2, SEL1L, SERPINA1, SESN2, SGIP1, SLA, SLC22A15, SLC25A36, SLC25A4, SLC2A1, SLC2A3, SLC38A1, SLC38A4, SLC3A2, SLC5A3, SLC7A11, SMIM26, SMIM3, SNAP23, SPAG4, SPRY1, SPTLC3, STARD4, STC1,
STC2, SVEP1, SYBU, TCP11L2, TF, TGFB2, TGFBR1, TIPARP, TMEM45A, TNFSF4, TPD52L1, TRIB3, TTC4P1, TUBE1, TVP23C-CDRT4, UGCG, USP53, VLDLR, VSIR, WNT2, XPOT, YPEL5, ZNF395, ZNF581, ZP1

Down-regulated or lower (250):
AARS2, ABTB3, AC009065.1, ADAT1, ADCY3, ADISSP, ANKRD52, ANKRD9, APAF1, ARHGAP1, ARHGAP33, ARHGEF40, ARPIN, ASF1B, ATAD3A, ATAD3B, ATOH8, B4GALNT1, BAHCC1, BDKRB1, C21orf58, CAD, CAPN5, CASP2, CASTOR2,
CAVIN2, CBLN2, CBR3, CBX2, CCDC85A, CCNF, CDCA5, CDH24, CDR2L, CENPO, CHAF1A, CHAF1B, CHTF18, CIT, CLSPN, CRYBG1, CSTF2T, DCLRE1B, DDX11, DIAPH1, DLX1, DNMT1, DRP2, E2F2, EEF2K,
EIF4G1, ELAC2, EPHB2, EPHB3, ESPL1, EXTL3, FANCA, FERMT1, FHOD1, FOXM1, FSCN1, FZD8, GABRQ, GALNT10, GALNT6, GAS2L1, GINS4, GLI2, GNG2, GPRIN1, GTF3C2, GTSE1, H2AX, HAUS5, HCFC1,
HIRIP3, HMGB1P5, HS3ST3A1, HSPA1A, HSPA1B, HTRA3, ID1, ID2, ID3, ID4, IGFLR1, ILF3, INCENP, IP6K1, IQGAP3, JADE2, KCTD12, KIAA0930, KIAA1549L, KIF18B, KIF24, KIF7, KIFC1, KRT8P47, LETM1,
LIG1, LLGL1, LMNB2, LOC102724594, LPCAT1, LRP8, LRRC15, LRRC45, LZTS1, MAMSTR, MAN1A1, MAP3K6, MAP7D1, MC1R, MCM2, MCM3, MCM5, MDC1, MED24, MEST, MKI67, MLKL, MSX1, MYBL2, MYD88,
MYO19, NACC1, NCAPD3, NDP, NECTIN1, NES, NEURL1B, NFIC, NHSL1, NHSL2, NOL12, NOL6, NOP9, NRGN, NRM, NTNG1, NUP188, NUP62, NUP93, OAS3, OGDH, PAGR1, PAQR4, PARP1, PASK,
PCDH9, PCDHGC5, PCNT, PCNX3, PEG10, PFAS, PHLDB1, PHRF1, PKMYT1, PLCE1, PLK1, PLPP3, POLD1, POLE, POLR1A, POLR3H, PPP6R1, PPRC1, PREX1, PRKACA, PRKDC, PROB1, PRXL2B, PSMC1P1, PYCR3,
RAB7B, RAVER1, RBM14, RECQL4, RFTN1, RHOBTB2, RIMBP3, RMI2, RP11-438J1.1, RP11-96O20.4, RPS6KA4, RUSC1, S1PR3, SAPCD2, SCAF1, SCARA3, SDC1, SF3B3, SFXN5, SIX2, SLC19A1, SLC25A10, SLC27A4, SLC2A3P1, SLC38A12,
SLC43A2, SLC5A6, SLC6A17, SLC7A2, SLIT2, SMAD6, SMARCA4, SMC1A, SNAI1, SNPH, SOCS3, SP9, SRRT, STARD8, SUSD5, SUV39H1, SYNE2, SYNM, TATDN2, TBCD, TCF19, TCF7, TCOF1, TEDC1, TELO2,
TIMELESS, TJP2, TMEM109, TNFRSF21, TONSL, TOR2A, TOR3A, TRERF1, TRIM14, TRIM26, TTL, TUBB3, TXNIP, UBTF, UHRF1, USB1, VARS1, WDR62, WNT7B, WRAP53, WWC1, ZC3H18, ZC3H4, ZFP91-CNTF, ZNF618

Gene list: Reduction Mechanoresponse Maintenance Polarization GSE109167 1
Study: GSE109167
